Organism: Mus musculus
Source: Enrichr library HDSigDB Mouse 2021
Set type: gene signatures collected for Huntington's disease research
Resource: https://www.hdinhd.org/

Genes (688):
A3galt2, A4galt, Abhd2, Abhd5, Ablim2, Acat1, Acly, Acsl1, Actn1, Actn2, Actr3b, Adam23, Adcyap1r1, Add3, Adm, Adnp, Aff1, Agl, Ago2, Agtr2, Ahnak, Akap11, Alcam, Ampd3, Ankra2,
Ankrd6, Anln, Ano6, Ap1s3, Ap3b1, Ap3m2, Ap3s1, Apool, Arc, Arfip1, Arhgap23, Arhgap26, Arhgap29, Arhgef28, Arhgef3, Arid2, Arl6ip1, Arl6ip6, Arnt2, Arvcf, Ascl1, Asic4, Aspm, Atad2, Atcay,
Atg7, Atp1a1, Atp2b4, Atp6v1b2, Atp7a, Axin2, Azin1, Bard1, Bcap29, Bcl2l1, Bcl2l11, Bdkrb2, Bhlhe40, Bhlhe41, Bmp7, Bmyc, Boc, Bpifa2, Bpifb1, Brinp2, Btg2, Bub1b, C2cd4a, C2cd4b, Cacna1c,
Cacul1, Cadm1, Cald1, Capn2, Capn5, Casp8ap2, Casz1, Cbll1, Cbln1, Cbx4, Ccdc112, Ccdc14, Ccdc22, Ccdc92, Ccl2, Ccl7, Ccna2, Ccnb1, Ccnd1, Ccne1, Ccne2, Ccny, Ccnyl1, Cd9, Cdc14b,
Cdc25b, Cdc6, Cdh22, Cdk6, Cdk8, Cdo1, Cdon, Cdt1, Celf3, Cend1, Cenpe, Cenpl, Cenpn, Cenpp, Cenpu, Cep41, Cep55, Cerk, Chac1, Chat, Chd3, Chgb, Chrna5, Chrna7, Chrnb4,
Chtop, Cic, Cit, Cited2, Ckap2, Ckap2l, Clcn5, Clmn, Clpb, Clpx, Cplx2, Creb1, Creb3l2, Csnk1g3, Ctbp2, Cuedc1, Cxxc1, Cxxc5, Cyb561, Cyb5r4, Cygb, Cyp20a1, Cyth3, Dab2ip, Dbh,
Dbn1, Ddc, Ddit4, Ddx42, Desi1, Dgkh, Dgkz, Dhx9, Disp2, Dixdc1, Dkk3, Dld, Dnajb13, Dnajb6, Dnmt3a, Doc2b, Dock4, Dpysl3, Dpysl5, Dram2, Drg1, Dscc1, Dtl, Dus4l, Dusp1,
Dusp5, Dyrk2, Ebf1, Ebf3, Efcab7, Efnb1, Efr3b, Egfr, Elk3, Eml4, Eml5, Enah, Engase, Epas1, Epb41l3, Epb41l4a, Epha8, Eri1, Errfi1, Esco2, Etv4, Etv5, Exosc10, Ezr, Fah,
Fam111a, Fam162a, Fam163a, Fam167a, Fam171a1, Fam204a, Fam222a, Fam89a, Fanci, Far1, Fbxo22, Fbxo45, Fbxo5, Fem1b, Fev, Ffar1, Fgf11, Fignl1, Fitm2, Fkbp15, Flrt1, Fmnl1, Fndc3b, Fos, Foxc1,
Foxj3, Foxo3, Foxo6, Fra10ac1, Frmd4a, Fzd5, Fzd8, G0s2, G2e3, Gabbr2, Gabpb1, Gabpb2, Gabrb3, Galnt3, Galnt6, Gata2, Gatad2b, Gbe1, Gch1, Gk2, Glcci1, Glul, Gmfg, Gmppa, Gnaq,
Golga7b, Gpcpd1, Gpd2, Gpkow, Gpr108, Gpr137, Gpr22, Gramd1b, Grin2c, Grk5, Gse1, H2aj, H2bc12, H2bc14, H2bc15, H2bc18, H2bc21, H2bc6, Hand1, Hand2, Haus2, Hdac5, Heatr5a, Hells, Hes1,
Hey1, Hipk2, Hivep1, Hmgb2, Hmgn2, Hmgn5, Hmox1, Hnrnpa1, Hnrnpm, Hoxb2, Hoxb4, Hoxc8, Hoxc9, Hunk, Id1, Id3, Ifngr1, Ift172, Igbp1, Ikbkb, Il20ra, Il2rb, Ina, Inpp5a, Insm1,
Ints3, Iqsec3, Irf2bp2, Irf2bpl, Irs2, Itga1, Itpk1, Ivd, Iws1, Kat7, Katnbl1, Kcnc4, Kcng2, Kcnh3, Kcnj12, Kcnk3, Kcnma1, Kcnmb2, Kcnn3, Kcnq3, Kif11, Kif14, Kif18a, Kif20b, Kif26a,
Kif26b, Kif3a, Klf10, Klf13, Klf2, Klhl23, Knl1, Kntc1, Kpna2, Kras, Krt18, Krt7, Krt8, Lcn2, Lef1, Leo1, Lhx4, Lingo4, Lix1, Lmbr1, Lmna, Lnpep, Lonrf3, Lpcat2, Lpl,
Lrig2, Lrrc1, Lrrc42, Lrrc45, Lrrc75a, Lrrc8c, Lyst, Lzts1, Mab21l1, Mab21l2, Mafb, Magix, Maml3, Man1a2, Man2a1, Map3k1, Map3k5, Mapkapk2, Mark2, Marveld2, Maz, Mbd1, Mcam, Mcc, Mcm3,
Mcm8, Mdga1, Med24, Mest, Mettl3, Mex3a, Midn, Mis18a, Mkln1, Mmd, Mtcl1, Mybl1, Mycn, Myo1b, Myo5a, Nab1, Napb, Nav1, Ncald, Ncapd2, Ncapg2, Ncoa5, Ncor2, Nfatc2, Nfib,
Nfkbia, Ngfr, Nin, Noc4l, Nol4l, Nr4a1, Nr4a3, Nrcam, Nrep, Nrg2, Nrip1, Nrn1, Nsg2, Nsmce4a, Nuak2, Nucb2, Nudt4, Nuf2, Nup107, Ogdh, Ogdhl, Olfm1, Olfm3, Orc1, Orc6,
Osbpl3, P2ry12, P2ry13, Parp2, Parva, Pask, Patz1, Pcbp3, Pcdh1, Pde10a, Pde3a, Pde9a, Pelo, Per2, Pgap1, Pgbd5, Pgm2, Phc2, Phox2a, Phrf1, Pias1, Pigw, Pik3r5, Pknox1, Plat,
Plcb4, Plk3, Plp2, Plxna4, Plxnb1, Plxnd1, Polb, Por, Ppfia2, Ppfibp2, Ppp1r13b, Prc1, Prkca, Prkce, Prpf40b, Prph, Prps2, Prune2, Ptbp3, Ptch2, Ptges2, Ptpn18, Ptpn9, Ptprf, Ptprr,
Ptpru, Qrsl1, Rab11a, Rab27a, Rab3c, Racgap1, Ranbp6, Rap1gap2, Rapgef5, Rara, Rasa3, Rasd2, Rbl1, Rbms3, Rbp4, Rcan1, Rcor2, Reep5, Rem2, Ret, Rgs9, Rheb, Rhob, Rhobtb3, Rhoq,
Rhpn2, Riiad1, Rims4, Rnf138rt1, Rnf217, Rnf34, Robo1, Rorc, Rpa1, Rph3a, Rph3al, Rps6ka6, Rras2, Rrbp1, Rrm2, Rybp, Ryr2, Ryr3, S100a6, Sap30, Sass6, Saxo6, Scg2, Scn3b, Scube1,
Sdc4, Sdk2, Sec61b, Sema4c, Sema4d, Serpine1, Sertad4, Sez6, Sez6l, Sgpp2, Sgsm2, Sh3gl3, Sh3rf1, Shank2, Shb, Shc1, Sik1, Sipa1l2, Sirpa, Ska1, Skil, Slbp, Slc16a1, Slc16a10, Slc26a4,
Slc2a1, Slc2a3, Slc31a1, Slc35d3, Slc36a1, Slc38a1, Slc39a14, Slc39a6, Slc4a11, Slc4a8, Slc6a2, Slc7a14, Slc7a8, Slco3a1, Slit3, Smc1a, Smc2, Smg7, Snap91, Snapc1, Snrk, Socs2, Spa17, Spin1, Spred2,
Spry4, Srgap3, Srrm4, Ssbp3, St8sia1, Stac, Stag2, Stard6, Stat3, Stat6, Stc2, Stk24, Stk32c, Syne3, Syp, Syt1, Syt14, Syt17, Sytl4, Tbc1d16, Tbc1d7, Tbc1d8b, Tbl1x, Tbl1xr1, Tbl2,
Tbx20, Tbx4, Tceanc, Tcf4, Tcf7l2, Tead1, Tef, Tgfb3, Thy1, Timeless, Tle3, Tln2, Tlx2, Tm4sf1, Tm4sf4, Tmcc3, Tmem132e, Tmem158, Tmem209, Tmem51, Tmem64, Tmem74, Tmpo, Tnpo1, Tnrc18,
Tns3, Tob1, Tonsl, Top2a, Topbp1, Tpm4, Tpx2, Trim24, Trim36, Trmt6, Trpc3, Tshz1, Tspan1, Tspan18, Ttc12, Ttk, Tub, Tuft1, Ubtf, Uhrf1, Unc5b, Unc79, Uprt, Usp12, Usp2,
Usp27x, Usp3, Usp37, Usp6nl, Utp15, Utp18, Vapb, Vat1l, Vav2, Vegfa, Vezf1, Vgf, Wdhd1, Wdr33, Wdr76, Wee1, Xkrx, Xpo1, Yme1l1, Ypel2, Yy1, Zbtb14, Zbtb20, Zbtb8os, Zc3h4,
Zdbf2, Zdhhc5, Zeb1, Zfand3, Zfand6, Zfp36l2, Zfpm1, Zik1, Zmat3, Zmiz1, Zmynd8, Zranb3, Zw10

Gene set: Genes Up-Regulated In Non-Induced PC12 Cells Vs Induced Q74 PC12 Cells Both Treated With Vehicle GSE119557
Study: GSE119557
